Set: 14d SUL
Species: Rattus norvegicus
Database: Enrichr library TG GATES 2020
Set type: genes differentially expressed in rat or human cells and tissues after a compound
Resource: https://toxico.nibiohn.go.jp/english/

Genes (251):
Abca1, Abca8, Abcb1a, Abcd3, Abcg1, Abcg5, Abcg8, Acat2, Acer2, Ackr4, Acss2, Adamts9, Ahsp, Akap12, Aldh1b1, Aldoc, Alox15, Alox5ap, Ammecr1l, Ankh, Ano7, Apex1, Apln, Apoa4, Asap2,
Ash1l, Asns, Atg10, Aurka, Azin2, Bace2, Bmf, C2h1orf162, C8h11orf65, Ca2, Canx, Ccl21, Cd163, Cd52, Cd5l, Cd63, Cdkn1a, Cebpz, Cfd, Chek1, Chi3l1, Clec4a2, Clic2, Cmya5, Crb2,
Crem, Cry1, Ctss, Cxcl1, Cxcl9, Cyb561a3, Cyp17a1, Cyp1a1, Cyp1a2, Cyp26a1, Cyp2d4, Cyp2e1, Cyp2t1, Cyp4a8, Cyp51, Cyp7a1, Dact1, Dact2, Dcn, Ddhd1, Defa5, Dmgdh, Dusp1, Dusp7, Dyrk2,
Ebna1bp2, Eeig2, Elovl5, Erg28, Fam174c, Fbln5, Fcnb, Fdft1, Fer1l5, Fgl1, Fzd4, G0s2, Gas5, Gas6, Gclc, Glipr1, Gnat1, Gpx7, Gramd2b, Grpel2, Gsk3b, Gsta3, Gucy2c, Hmgcs1, Hmmr,
Hnrnpa1, Hnrnpa3, Hs2st1, Hsd11b2, Hsd17b7, Hspa4l, Hykk, Icoslg, Idi1, Ift25, Igf2bp3, Igfbp3, IGHM, Igsf6, Il7, Inhba, Isg20, Itga7, Izumo4, Jak3, Jam2, Kif20a, Klf9, Klrg1, Kynu,
Ldhb, Lepr, Lipc, LOC102549203, LOC102550606, LOC134484068, Lox, Ly75, Mafb, Map2k6, Map7d1, Mbnl2, Me3, Mfsd2a, Mocos, Msmo1, Mt2, Mturn, Myo1b, Myo7b, Myorg, Nat2, Nectin3, Neu2, Nfe2,
Nkiras2, Nlk, Nox4, Np4, Npas2, Npw, Osgin1, Pabpc1l2a, Paqr9, Parp11, Pcolce, Perp, Pf4, Pglyrp1, Pla1a, Plcxd2, Ppih, Ppp1r3b, Prelid2, Prkag2, Proser3, PRSS43, Ptpn18, Ptprf, Pttg1ip,
Pxmp4, Ramp2, Ratnp-3b, Rbm39, Rcn1, Rgs10, Rgs5, Rhd, Rmdn2, Rnasel, Rnd2, Rnf144a, Rnf6, Rnpepl1, S100a8, S100a9, Scn1b, Secisbp2l, Sema4a, Serpina7, Serpine2, Sik2, Sirpa, Sirt3, Siva1,
Slc16a13, Slc1a3, Slc39a10, Slc39a4, Slc7a7, Slco1a4, Socs2, Spin2b, Spsb4, Sqle, Srgap2, Ssbp3, St6galnac4, St8sia1, Stat3, Steap3, Sult1e1, Tcea3, Tcf19, Tgm1, Timp1, Timp2, Tm7sf2, Tmbim7, Tmcc2,
Tmco4, Tmem176a, Tmem184c, Tmem98, Tnfrsf9, Top2a, Tppp, Tsc22d3, Tspan12, Tspan33, Tspo, Tubb1, Ugt2b1, Ugt2b34l1, Upp1, Usp42, Vav2, Vnn1, Vsig10, Wfdc21, Xrn1, Zbtb18, Zeb2, Zfp354a, Zfp697,
Zscan5b
